# CPC005 HT29 6H-dilazep dihydrochloride-10.0

Organism: Homo sapiens
Source: Enrichr library LINCS L1000 Chem Pert
Set type: genes differentially expressed after treatment with a drug or compound
Resource: https://clue.io/

Up-regulated or higher (58):
HSPH1, ASAP3, ZZZ3, ZNRF4, MIA2, ENPP1, CYP2A7, ZNHIT1, CPOX, C5, ZPBP, CLU, CRCT1, CEP68, BTN2A2, DOCK9, OXA1L, TAF1A, ZP2, ZRSR2, GNAT1, CBFA2T2, AICDA, ARHGAP28, DSG2,
ZSCAN12, HCG4B, TMEM230, EI24, ITFG1, C6orf47, ZNF839, NAXD, RETREG2, IGHM, PPIE, IL22RA1, NPHS1, ZSCAN16, ETF1, ZYX, MYDGF, CLPX, TWF2, CDC14B, MELK, BATF, CA12, P4HA2, UTP14A,
NOTCH1, ZNF93, ODR4, CCND2, BCLAF1, ZZEF1, HLA-DRA, CLCN7

Down-regulated or lower (55):
AASS, ACOT7, ADRA1A, AHNAK, ALDH9A1, ALDOA, AP1M2, ARHGAP28, ARPC2, ATP6V1E1, ATXN7L1, AURKA, B3GALT1, B4GALT4, BAZ2A, BEX4, BGN, BLOC1S1, BMP7, BNC2, CAPRIN1, CAPZB, CCL5, CEP57, CHRM2,
CHST3, CLDN7, CLEC1B, COLGALT2, CUL9, DIPK2B, EHMT1, EPB41L3, EPS8L2, ESR1, FKBP1A, GAS2, GATA3, HESX1, IFNA2, IGHM, IL15, IL16, IL21R, LAMP5, MYO1F, NOS3, PCM1, PIGV, PPP1R14B,
PRR5, RACGAP1, SNHG20, UTP25, ZWILCH
